FES knockdown 96h MCF7
Homo sapiens, Enrichr library L1000 Kinase and GPCR Perturbations

Set type: genes differentially expressed after knockdown, knockout, mutation or overexpression of the named gene
Resource: https://clue.io/

Up-regulated or higher (300):
LCOR, ASIC2, WDR73, DMAC2, PIGA, HS6ST1, ARFGEF2, TNKS, VGLL4, GCHFR, COX10, NCKAP1, GARRE1, SP2, INSL6, WNT8B, LOC100131510, PDE11A, ABCD1, MOS, NTF3, CCZ1, N4BP2L2-IT2, PHF20L1, TNNI3K,
OR7C1, GP5, THTPA, CSPP1, VEZT, STRN3, CALCR, FAM120C, RGS11, AAK1, FOXL1, CRTAC1, NYX, MCOLN1, HAP1, SCN11A, DDX42, HIVEP3, MRPL44, NBR2, MYH15, PRKAR1A, GJA8, PRKAG2, B3GALT1,
FBXW11, OR11A1, ELOC, FAM224A, MTOR, CCT8L2, CREBL2, NUDT9, SMG1, HCRTR1, HSD3B2, RAD17, CCDC177, MYH7B, CEP41, IFNA1, IBA57, NEO1, LYSET, GCNT4, INE1, MLXIP, OR2F2, GRK1, ADAM18,
POLR1HASP, RAD52, SSX7, SDHB, ARAP1, ADCYAP1R1, SCAI, CNGB1, ITGAM, TRAPPC9, CDH8, KCND3, PTH, ABHD6, CHRNB4, FBXL12, OTUD7B, DCAF4, HOXC8, PCDH11Y, ANKRD34C, MC2R, TEX28, ING2, KIAA0408,
RAB7A, SMCP, ZNF468, PRPF18, FOXL2, PREX2, RSU1, KLHL35, PDPK1, MED14, NTN1, FCGR1A, MED31, FEZ2, COX7A2, CNGB3, CARF, CPVL, KLHL27, VENTXP1, NRG2, EXOC7, TAAR5, KCNIP1, SYNJ2BP,
ACKR5, METTL2B, HCN4, PRPH2, CALU, PLA2G2D, SYT17, KRTAP1-3, CRYBB2, H2AP, BLVRA, THRB, EXTL1, MYLK, TEX15, CYB561, CNOT4, BPY2, PTPN9, CDKL1, CCDC30, GTF2A1, DUX4L8, GNRH1, TMEM40,
RPL5, GRM7, UBE2W, GRM1, SLC1A4, KHDC4, TCL6, NDUFA2, FAM90A1, TSPAN31, ADAM7, CYSLTR2, BTG4, STAG3L4, CRHR2, EPHA5, KLHDC10, GPR12, SYNGR1, LOC100272228, NUCB2, C12orf43, SLC25A14, MYH13, NEUROD2,
GPR37L1, SLC6A9, KLF8, PRX, EEA1, KIAA1654, PARP6, HES2, NFIX, IQCE, GPATCH8, DOCK3, TCAF1, USP34, AHCYL2, MAGOH2P, HCG4B, SH3BP5, ATRX, HESX1, DOT1L, NR5A1, LOC92249, BIRC2, GPR32,
OPN1SW, NDUFV2, SLC7A2, SPATA6L, NPHP1, TNNI3, RGS6, KRT31, CHRNA4, MTRF1L, COPB2, TAS2R7, PPEF1, UBB, RAB6A, FN3K, MTFR1, SPAG11A, ARNT, OR2B2, IGF2BP2, TBX19, ZNF500, KRT38, E4F1,
LINC00339, NPY2R, TBC1D31, ZNF208, FETUB, CCDC82, MAP2K4, TM2D1, HAS1, SPRED2, ABCB11, DCAKD, TACR1, SLC2A11, UBQLN4, SRGAP3, CASK, EHD4, PSAP, PDHX, RPS23, SRSF11, PDGFB, MINDY3, PACC1,
RPGR, MBTD1, FLJ11292, HS3ST3B1, LINC01558, CXCR4, TAS2R4, SEZ6L, PLEKHS1, NOP14-AS1, ACOX2, GRK2, THPO, PKN2, OR51E2, LOC100507164, STX2, RREB1, GNRHR, KIF25-AS1, DKFZP434C153, WWC2, ISLR, SCN10A, HRH1,
WDR45B, EFCAB6, SLC8A1, OCLM, ZNF221, SH3PXD2A, EYA2, AAGAB, MTNR1A, GDNF, RBM12B, EIF3H, GABRG2, CDKL2, CMKLR2, NPY6RP, FSCN2, LY6G6E, TUB, EPS15L1, URB1, PLSCR2, OR3A1, FAM204A, NDUFA6

Down-regulated or lower (300):
SSTR1, EXO1, BORA, POLRMT, MED16, NIPSNAP1, MRPL20, OPRL1, ARIH2, ACAP2, DLGAP1, TEX10, TRMT1L, ZNF638, CEP250, IFRD2, GJA9, NUSAP1, GUCA1B, PUS7L, SCRT1, EIF3B, MAK16, CAMK2G, BIRC5,
BDH1, EIF2B4, GLRX3, RAE1, FZR1, NLRP2, ZHX3, COL19A1, IL5RA, MON2, PAK6, COLGALT1, WDHD1, MYRF, PKNOX1, CAPN6, MADD, TNF, COG4, MRE11, MYCBP, PSMD5, DCUN1D1, MYO19, CLN6,
DUS2, SLC13A2, RIF1, PCNA, CYP2C9, SEC61A2, CLCN3, GEMIN2, TBC1D30, FIS1, ABI2, MCM6, RPL13, LINC01565, CRY2, DCLK2, APBA3, PON1, DVL1, MAP3K13, ZBTB5, RAD51, DNAJC8, INTS14, DNPH1,
NDUFV1, LOC100131532, TGFBRAP1, PLK4, BRCA2, ARPP19, COIL, CYLC1, TBC1D10B, TONSL, TUBD1, B3GAT1, TFDP2, GLB1L2, TPRA1, NDC1, MUTYH, TIA1, GABRQ, BMP15, MELTF, TSR3, PAQR6, DMXL1, NUP153,
BAHD1, EXOSC2, LONP1, E2F4, WFS1, POLQ, SUV39H2, OR10H1, PDK3, GTF3C1, ZWINT, WDR18, TCF3, PKMYT1, POLDIP2, PLLP, UTP18, UBA7, SNRNP27, DNM1, STRADA, SLCO2B1, NFKB2, ACD, TRAM2,
TMEM140, AKR7A2, MED13, EXOC6B, CBX5, TMEM109, HLCS, MRPL9, PSMB6, LIN7C, NF2, TRMO, LMNB1, MST1L, PAK1, ELL, NCAPH2, CYP2C18, AURKAIP1, DCAF15, SYDE1, CDC25C, SHB, LGALS13, MCM9,
APLNR, DGCR2, PDPR, NOL12, SEPTIN7, GMEB2, TRIM17, ATXN7, DOC2B, CCDC9, UBA5, IL36G, ZNF318, HSD17B3, CEMP1, HIRIP3, KIF11, PRDM16, KIF22, ULK4, CENPI, TBC1D29P, CNTNAP1, CYP4A22, KRT8P12,
SIVA1, HNF1B, CCL24, IFNAR2, GRIA4, PKDREJ, SH3GL1, HROB, SMYD5, NOL9, KIF23, AMBRA1, KARS1, TMEM214, SNRPD1, SNTB2, HJURP, PARPBP, RPLP1, ACTR1B, BNIP1, H2AX, LMNB2, GLE1, WAPL,
LPAR2, TMEM238L, GINS3, CDKN2A-AS1, CSN1S1, HLA-DMA, POU6F1, CACTIN, NRF1, CKAP5, LOC81691, F2RL2, CCT5, WDR4, PCDHGC3, ITGB5, GOLT1B, MBOAT7, SFMBT1, RFC5, PXMP2, NUBP2, FAHD2A, DCLRE1B, TICAM1,
PORCN, FAM86B1, RRP1, UFL1, TFDP1, APBB1, HMG20B, OLIG2, TMEM97, AGPS, NHLH1, TAF5, FZD2, SAFB, FOXC2, NR2F6, PTGER3, ACTA1, DOLK, RAB27A, SCLY, MAP2K2, PTBP3, PSME1, FBXO5,
LDAH, UIMC1, HDGF, MBD3, CENPN, BRCA1, RPL39, TXNRD2, SBSPON, RPLP0, TOR1A, PFKL, KIF20B, SNRPD3, TRPC7, DTNB, KCNC4, LCAT, ARFGAP2, POLR2E, MUL1, DSCC1, NCLN, GAD1, KRT35,
DDX19A, PTGIR, CACNG5, RNH1, DNPEP, MPL, FBXO22, ATAD2B, DEF6, CCT7, CASP8AP2, NSD1, PPP2R1A, SUV39H1, TIMELESS, ECH1, RPS3, AGRN, CEP85, BMP10, KRTAP5-9, RPRM, NFKBIB, CDK4, CSNK1G2
